Organism: Homo sapiens
Source: Enrichr library LINCS L1000 Chem Pert
Set type: genes differentially expressed after treatment with a drug or compound
Resource: https://clue.io/

Up-regulated or higher (92):
KCNA6, APOE, COL8A2, ZNF783, GDI2, UNC93B1, ZNHIT2, ITGBL1, CEP76, CPA4, SMNDC1, BNC2, C2CD5, C5, CRY2, ADCY2, PTK2B, MNAT1, FAM13B, ADH5, DRD2, AURKA, ARHGAP28, AP2S1, ZSCAN12,
CDH3, LINC00115, MAIP1, ANP32A, TRPM3, STUM, CCL25, KAT8, STX1A, NRL, DHX38, ATXN10, DYNLT3, BTF3P11, CLDN7, PLCE1, GBE1, ASRGL1, CRTC3, PHKB, ATP11A, BAHCC1, CAT, ATP1A1, BCL10,
UBE2C, ITGA4, UBQLN2, CDHR1, JUN, ZXDB, CCND1, RAP2A, HSD17B11, DYNC2LI1, PMVK, TANK, BLMH, SOX11, FBXO9, CYP2W1, GRID2, ERLIN1, ZXDC, OR2B2, HEY1, ENTREP3, EMC7, ESR1, ABCC3,
HDGFL3, ARL8B, CTNNAL1, ZPBP, SNCA, HNF4G, SMC1A, GRIK1, NOS3, IGF2BP2, CBLL1, EPOR, C1QA, FBXL12, ZWINT, PAX4, CPD

Down-regulated or lower (45):
ACSBG1 ADAMTS7 ADK AGXT ALOX5AP ANO10 API5 ARID3B ASAP3 B4GALT7 BBIP1 BBS10 BBS7 CACNB1 CBX8 CCDC33 CCDC40 CD7 CGREF1 CHN2 CHRNG CLDN18 CMA1 CNOT4 COPB2
CTTN CYLD DAXX DCP1A DCPS DDX3X DENR EED EGFR HBB HBS1L HLA-DMA KIF14 KYAT3 LINC01565 LYRM1 MAPKAPK2 NPRL2 STAT5B TUBB6

Gene list: CPC006 PC3 6H-BRD-K86574132-48.0
